Set: K562 NAVITOCLAX 10NM 24H
Species: Homo sapiens
Database: Enrichr library Sciplex Drug Perturbation Signatures 2025
Set type: genes differentially expressed after treatment with a drug or compound
Resource: https://jaspar.elixir.no/

Up-regulated or higher (500):
MYO18B, DST, LMBR1, EP300, TNFRSF10B, TWSG1, TBC1D22B, PTGES3, AKAP8L, GPBP1L1, MYH10, RORA, DLG5, AGAP1, SPG7, AIG1, SERPINB9, RCC1, SAMD4A, ATP1A4, SFXN4, DMWD, CCND2, MMS22L, TANGO2,
MAPK1, RERE, SLC30A5, KIF5B, USP24, SCLT1, LIN28B, CHST11, UBE2H, ATXN7L1, FANCI, RBBP8, BIRC6, CUL3, ATP2C1, TASOR, UBE2R2, ZFAND6, EPS15, GAK, PPP1R12B, GOLGA8A, IARS1, RC3H1, INO80,
MAD1L1, SRPK1, PI4KA, UBR5, RCSD1, CD58, RAD18, RNF4, ARHGAP21, LYN, PCSK6, USP9X, PPM1E, MRTFA, GTF2IRD1, FBXO42, ARHGAP35, TMOD3, SIK3, DEPDC1B, GPATCH8, CELF1, INTS4, RFX2, SELENOI,
PTPN7, ABI1, RAP1B, TNRC6C, PRP4K, UBE3C, TAOK3, MIS18BP1, NUDCD1, RB1, GNB1, TNRC6B, TDRD3, RFX7, KDM5B, SMC3, ERGIC2, IMMP1L, NAP1L4, MAP2K5, DESI2, SBNO1, MPRIP, EXOC6, PSMA1,
TBC1D23, ZCCHC7, AKAP10, FLOT1, EIF4E, GABBR1, GABRG3, MSR1, ANTXR2, ZNF398, PIK3CB, PTPRA, RBM33, NFATC3, CLIP2, HELZ, KIF18A, PACSIN2, RFX3, USP33, CDC73, NRDC, RUFY2, TMEM184B, PSMD4,
DNPEP, STAM, KATNBL1, SLC25A37, ANKRD17, PARVB, ELK4, CCDC91, NSD3, MED13, NCKAP1, SLC2A13, NUP205, POU2F1, OGG1, LRRC47, ACTR2, TRIP12, UBE2K, SMAD6, LRRC61, TTBK2, CDC14A, GNS, ARL6IP6,
SMG7, WDR33, PKP4, FAF1, DHX15, RBPJ, QSER1, CAMKMT, KLHL23, MED13L, MAGI3, ZNF652, BMPR2, RPS9, LIN52, AVL9, USP34, INO80D, SLC5A3, STYXL1, SLC7A11, APPBP2, ATXN2L, POU6F2, TMEM41A,
MKLN1, FBXL17, CAPRIN1, NLRP1, SNX5, XXYLT1, RAB27B, USP4, ATRX, TMEM131L, CALN1, MFSD12, FBXO11, CAB39, TRIM11, GAB2, NCOA3, ECE1, TENT2, FNBP1, ZNF215, ATXN2, MKRN1, LRIG1, SNX4,
LRIF1, PAXBP1, PRKACB, CAPZB, WDR26, KIF13A, CEP128, TBL1X, BRINP3, NDUFS1, ATP11B, NVL, KAT6A, FRYL, DENND5A, UPF3A, G3BP2, KIAA1958, CFAP161, EXOC3L2, DYNC1I1, CHPT1, CDC42SE2, R3HDM2, TRIM24,
ARID4B, GOLM2, SCN9A, NSUN6, MBNL2, HMBOX1, IGF2BP3, DIAPH3, MECP2, EIF4B, DYNLL1, ZFAND3, GP6, ZRANB2, TBC1D14, TCF25, P4HA1, KLHDC10, SIPA1L1, CCAR1, RAB3GAP1, KDM6A, MYLIP, ELP4, PCDHB16,
SUGP2, DSCAM, CA8, MAN1A1, BRAF, DMD, ARID2, PROS1, ST3GAL3, QKI, HBE1, TRA2A, USP48, SNX29, UBE2G1, TBCA, N4BP2L2, HSDL2, RNF111, ITM2C, BMPR1A, PHF20, CEP170, YARS1, EYA3,
RAI14, EPB41L2, DNAH14, INTS6L, CKAP5, FAM13B, CENPI, PHIP, ANKRD28, KMT2E, YDJC, WRN, ZNF124, ADAMTS3, ERBIN, UBE2L3, GANAB, DYRK1A, NF1, IKBIP, RHOBTB3, RNF115, DLGAP5, TMEM120B, CDC45,
CLOCK, DNMT3B, LRBA, FBXO22, AKAP9, LIMK1, GFPT1, NEIL3, GMPS, GRAMD4, MZF1, RNF216, FAM117A, MICU1, CD59, MAP2K1, PARD3, PACS1, CDC25C, DOT1L, SERGEF, MACO1, GDNF, ZBTB4, NR2C2,
ANKRD13A, RETREG3, HECTD4, PTK2, IMMP2L, RPS6KA5, NAA38, SLC25A21, RNF168, PPHLN1, TBC1D5, MARCHF1, AFMID, SKIC3, FAM178B, LNPK, SIRAL2, SEC11A, ITGB3BP, EDEM3, SENP7, NCAPG2, SDHB, TMEM263, PRKRIP1,
SEC24D, SERTAD2, FAM222B, ZBTB35, GPC5, IL6ST, CRKL, SPIRE1, COMT, RPS6KA3, PIGU, POLH, CREB1, VEPH1, CDH12, PSMB5, DRC8, H2BC15, ZNF609, UBAP1, ZNF804B, GORASP2, TM9SF2, ANK1, RAP1A,
TRPS1, PANK2, ITSN1, SSX2IP, PDS5B, ZSWIM6, GOT2, RPS6KC1, TUSC3, BNIP3L, SPIDR, AGPAT4, GALNTL6, RSU1, DIP2B, AK1, RABGAP1L, FBXW7, H3C4, SORT1, LANCL1, NSMCE2, ATP6V0A1, PPA2, PIP4P2,
RAB10, ZSCAN12, AGPAT3, HMG20A, RAD9A, UBAP2, TENM1, ZC3HAV1, USP32, USP20, EML2, BCAT1, FUS, STXBP1, APOLD1, DYNC2I1, ARID1B, ITCH, HIVEP1, FAM193A, CUX1, BICD1, RCL1, NECTIN2, KIF4A,
AAK1, TCF7L2, KYAT1, KLHL22, RICTOR, COL18A1, ARFGEF1, TPD52L1, CRADD, DPEP2, ATXN7, MCM8, PDE7A, PLEKHB2, SDCCAG8, PMEPA1, RCOR3, NUMB, CYRIB, COG5, MARK3, LSM14A, WTAP, NAMPT, ATP6V1E1,
SMIM44, TENT4A, DIMT1, ETFA, STIL, DDX17, PGAP2, DGCR8, MBOAT1, CDC27, TFPI, CDC42EP4, CLASP1, SASH1, KCNH2, CENPP, GATAD2A, CDKAL1, BAZ2B, PIP4K2A, ELF2, MIS18A, CTDSPL, RCOR1, BRIP1,
LEPROT, TMT1A, MSI2, MARK2, RYBP, SMYD3, ZMYM4, USP37, GALNT11, TCF20, JAK2, LONRF2, CEP85L, EIF2AK1, PGK1, SGMS1, SPATS2L, UBE4B, JARID2, MAP4K3, TTC28, VPS54, ABI2, ZDHHC14, ALKBH5

Down-regulated or lower (497):
AATF, ABCF2, ABHD5, ABL2, ABO, ACACA, ACAP2, ACSL3, ACSS2, ACTN4, ADAMTS14, ADGRV1, AFF1, AGO1, AKAP1, AMOTL1, ANKRD11, ANP32B, AOPEP, AP2B1, AP3B1, APBA2, APBB2, APLP2, APRT,
ARFGEF2, ARHGAP18, ATG10, ATP2A3, ATP5F1B, ATP6V0E1, ATP6V1A, ATP6V1H, B3GALNT2, BDP1, BMP2K, BPTF, BRD4, BSG, CABIN1, CALR, CANX, CAPN2, CAVIN1, CBFA2T2, CBFA2T3, CBX3, CCDC57, CCDC7, CCNI,
CCT8, CD53, CDC42BPA, CDK6, CELF2, CENPF, CENPK, CEP290, CEP350, CERT1, CFLAR, CHCHD10, CHD1, CHD4, CLIC1, CLSPN, CLTC, CNNM4, CNPY2, COA1, COG8, COP1, COX4I1, COX5B, CR1L,
CREBBP, CSDE1, CSPP1, CTSD, CYP20A1, DBT, DCAF7, DCAKD, DCBLD2, DDI2, DDX50, DGCR2, DHX30, DHX9, DIAPH1, DLK1, DNAJC21, DNAJC7, DOCK11, DSG2, DSTYK, DYNC1H1, DYNC1LI2, E2F3, ECM1,
ECPAS, EEF2, EIF3A, EIF4G1, EMC3, EML4, EMP3, ENO1, ENOX2, EPB41, EPHB6, EPRS1, ERCC6, ERI3, ESYT1, ETF1, EXT1, FAM13A, FAM168B, FANCD2, FARS2, FBXL13, FCGR2A, FCHSD2, FER,
FGF13, FHIT, FKBP5, FLNA, FLOT2, FTH1, FTL, FTO, GAPDH, GAPVD1, GART, GBE1, GDI2, GFM1, GLG1, GLUL, GMPR, GNA12, GOLGB1, GPBP1, GPHN, GRB2, GRID1, GRIN2D, GSE1,
GSTK1, GSTP1, H3-3B, HADHA, HBG1, HBG2, HDLBP, HLCS, HMGA1, HMGN1, HMMR, HNRNPA2B1, HNRNPD, HNRNPF, HNRNPL, HNRNPU, HP1BP3, HPCAL1, HSF1, HSP90AA1, HSP90AB1, HSP90B1, HSPA4, HSPA5, HSPA8,
HSPB1, HSPD1, HSPG2, ICE2, IGBP1, INSIG1, IQGAP1, JUP, KANSL1, KAZN, KCNMB3, KIFC3, KMT2A, KMT2C, KNL1, KRIT1, KRT8, L2HGDH, LAMP2, LAPTM5, LARP1, LBR, LDHA, LDLR, LETM1,
LIN9, LOC112694756, LPIN1, LRPPRC, LRRC4B, LTAP1, MACC1, MACF1, MAML2, MAML3, MAP3K4, MARCHF3, MARCHF6, MCL1, MCM4, MCM7, MCM9, MDH2, MDN1, MED15, MED27, MEF2C, MEIS2, METTL16, MFHAS1,
MIB1, MICAL2, MICAL3, MIDEAS, MINDY2, MITF, MKNK2, MORF4L2, MPHOSPH8, MRPL13, MRPS18B, MRRF, MSN, MTCL2, MTF2, MTG2, MTIF2, MTMR3, MTMR4, MUSK, MYL6, MYO1D, NAA11, NCOA2, NCOA4,
NCOR1, NDC1, NDUFB9, NDUFV1, NEK7, NEMF, NFATC2IP, NFE2L2, NIBAN1, NLK, NMNAT1, NMRAL1, NNT, NOL11, NPEPPS, NPM1, NR2F2, NUCB1, NUCKS1, NUP155, OCIAD1, ODR4, OGDH, ORC3, P4HB,
PA2G4, PABPC1, PAFAH1B2, PARD3B, PARP1, PCDH9, PCSK7, PDCD11, PDE4D, PDE4DIP, PDLIM5, PDPR, PFN1, PGRMC1, PHC3, PHF20L1, PHGDH, PITPNB, PKM, PLCL1, PLEC, PMPCA, POLR1A, POLR3A, POM121,
POM121C, POTEF, PPFIA1, PPIL2, PPP1R12A, PPP1R9B, PPP2R2A, PPP2R5C, PRAME, PRC1, PRKAR1B, PRKCA, PRKCSH, PRMT3, PRNP, PRPF40B, PRR11, PRRC2C, PSMB1, PSME4, PTCD3, PTMA, PTP4A2, PTPRC, PTPRS,
PUM1, PUM2, QPRT, RACK1, RAD21, RAI1, RALY, RANBP1, RASA2, RBBP7, RBM15, RBM26, RC3H2, RELN, RESF1, REV3L, RFC2, RFWD3, RHAG, RHCE, RHOA, RIPOR3, RLF, RNF121, RNF149,
RNGTT, ROCK1, RPL11, RPL13A, RPL15, RPL19, RPL23, RPL23A, RPL27A, RPL28, RPL35, RPL35A, RPL37, RPL38, RPL7L1, RPLP0, RPLP1, RPLP2, RPS11, RPS15, RPS17, RPS18, RPS2, RPS29, RPS3,
RPS5, RPS8, RPSA, RRBP1, RTF2, RTN4, RUNX1, RUVBL2, SAMD4B, SATB2, SCD, SCFD2, SCMH1, SEC31A, SEC61A1, SECISBP2L, SEH1L, SEL1L3, SEPTIN9, SERBP1, SERINC3, SERPINB6, SET, SETDB1, SFT2D2,
SFTPA2, SH2D3A, SH3BGRL3, SHTN1, SLC12A2, SLC16A1, SLC1A5, SLC24A4, SLC25A1, SLC25A16, SLC35D4, SLC38A1, SLC38A10, SLC6A8, SLC7A1, SMAP2, SMARCA4, SMC1A, SMC4, SMC6, SNX14, SP3, SPPL2A, SPTBN1, SQLE,
SRBD1, SRRM1, SRRM2, SSR1, STAT5A, STIM2, STMN1, STX5, STXBP5, SUCO, SUMF2, SUZ12, SZRD1, TAGLN2, TANK, TASP1, TBL1XR1, TET3, TFF1, TFRC, TGFBR3, TGOLN2, THOC1, TIMP1, TMBIM6,
TMC6, TMED10, TMEM131, TMEM209, TMEM44, TNFAIP8, TNRC18, TOP2A, TOR1B, TP53BP2, TPM3, TPM4, TRPV2, TUBB, TYW1, TYW1B, U2SURP, UBA2, UBA52, UBA6, UBB, UBE2Z, UBE3A, UBE3D, UBE4A,
USO1, USP14, VCL, VEGFB, VIM, VMP1, WAC, WDR12, WDR4, WDR45B, WSB1, WWOX, ZEB1, ZEB2, ZFPM2, ZKSCAN1, ZMYND8, ZNF518A, ZNF627, ZNF644, ZNF791, ZYG11B
